Set: GPR151 knockdown 96h A375
Species: Homo sapiens
Database: Enrichr library L1000 Kinase and GPCR Perturbations
Set type: genes differentially expressed after knockdown, knockout, mutation or overexpression of the named gene
Resource: https://clue.io/

Up-regulated or higher (300):
AARSD1, ABCB11, ACSM1, ACTR5, AFDN, AKAP13, ALDH4A1, ANKRD17, ANKRD34C, ANP32A-IT1, ANP32B, AP1G1, ARHGAP24, ASAP3, ASB7, ASIC3, ATP4B, ATXN3L, BFSP1, BMP8B, BTN2A2, BTN3A2, C2CD2L, C3orf52, C8ORF60,
C9ORF38, CAB39L, CCT8L2, CDC14B, CEBPG, CEP152, CEP290, CHAT, CLCN5, CLIP3, CNOT2, COL19A1, COQ7, COX6A2, CREBL2, CSNK1A1, CSPG5, CTAGE1, CTRL, CWC25, CYRIB, DDX42, DDX43, DDX49, DENND2D,
DGKA, DHX34, DMRT1, DOK2, DONSON, DPH5, DRC9, DUSP26, ECPAS, EDRF1, EID1, EIF3J, EPS15L1, ERAP1, EXD3, EXOSC5, FAM182B, FBXL18, FBXW2, FGF22, FLOT2, FMO5, FMO6P, FN3K, FOXD1,
FRAT1, FRS3, FSHR, GAD1, GAGE1, GALK2, GATA4, GATB, GATC, GBA1LP, GK2, GLA, GLUD2, GNA12, GNB5, GRIK3, GRIN2B, GRM7, GSTO1, GTF2A1, HAUS3, HAX1, HCK, HES1, HFE,
HGSNAT, HLA-DRB4, HOXB5, HOXD9, HPS1, HPX, HSF2BP, IBTK, ID3, IFNA16, IFNA2, IFT27, IL12B, IL18R1, IL21, INTS7, ITGAL, ITPR2, KATNA1, KCNA2, KCNA4, KCNK13, KIAA1549L, KLF12, KLHL18,
KLHL28, KNG1, KNTC1, KRT6A, LAMA4, LCMT2, LDLR, LILRA2, LINC01587, LLPH, LOC100130331, LOC100134713, LOC100287483, LOC100294145, LOC155060, LONRF3, LRRC1, LTB4R, LY6G5C, LYRM9, MAFG, MAP2K5, MDM2, MEGF8, MKS1,
MLH3, MLNR, MPO, MRPS18B, MSH2, MTHFR, MYC, MYCNOS, MYO6, NAA60, NCALD, NDST4, NFIL3, NKX3-2, NOL10, NOX3, NPHS1, NPR3, NPVF, NR2C2, NRDE2, NRP1, OCM2, OGFOD2, ONECUT1,
OPLAH, OR7C1, OR7E24, ORC2, OSMR, OTUD7B, PACS1, PAFAH1B2, PAH, PAPOLB, PATJ, PDE12, PDE1C, PENK, PEX16, PHAF1, PHF14, PITX2, PLA2G10, PLA2G3, PLCB1, PMS1, PNMA2, POLL, POU3F1,
POU4F1, PPARA, PPIB, PPP2R1A, PPRC1, PRO2012, PRPF18, PSME3IP1, PSORS1C1, PUS7, PYCR3, QTMAN, RABEPK, RAD51B, RAPSN, RASAL2, RBMS2, REPS1, RGS12, RIN3, RNGTT, RRP8, RRS1, SATB2, SCAF4,
SCIN, SCNN1G, SEMA4G, SERTAD3, SETD4, SH3YL1, SHFL, SIAH1, SLC15A1, SLC17A1, SLC25A23, SLC25A30, SLC5A4, SLC5A7, SLC7A1, SLC7A4, SLCO1A2, SND1-IT1, SNRPB2, SNTB2, SNX29, SOCS6, SORCS3, SOX1, SOX4,
SPHK2, SRBD1, STEAP1, STK38, STX3, SYCP2, SYNGR1, TCF20, TCL6, TEX41, TJP1, TLL2, TMEM156, TMEM177, TMOD2, TRABD, TRIM68, TRIM8, TRMT9B, TSEN2, TTTY14, TUBAL3, UBE2B, UMPS, URB1,
USP39, UST, VAMP5, VDAC3, VGLL4, VPS9D1, WFS1, XPNPEP3, YIPF1, YY1AP1, YY2, ZBTB18, ZBTB25, ZC3H14, ZFAND3, ZFP69B, ZKSCAN1, ZKSCAN8, ZMAT5, ZNF23, ZNF280B, ZNF343, ZNF408, ZNF467, ZNF862

Down-regulated or lower (300):
GRPR, DLX4, SH2B1, CARD14, RABL3, ASPH, FABP4, RECQL, USP21, SETD2, PLEKHA5, PFKFB4, SRCAP, ADPRH, HSPG2, DNAJB6, RRM2, HIPK3, PLEKHG3, ZPBP, PLEKHO1, CEACAM3, SYT13, CDC25A, CTAG2,
OTULINL, A2M, CDR2L, C3orf36, GORASP2, RPS7, DSC2, LRRC61, CKLF, RMND5B, ANKRD6, NTHL1, NBEA, DXO, MRPL35, ZBTB7B, SAA3P, MMP13, AHDC1, ECH1, RTN1, SPHK1, RPL37, ABCA4, DPF2,
PPP1R17, RPS14, ENDOU, GSTT1, NIPAL3, FBXO24, RPL17, ABCC6, CCNL2, ZFTA, NFASC, MRPS18A, PRPS1L1, RPS15A, DNM2, SMG6, MVK, NACA2, RNF2, NFKB2, PLA2G6, SPTBN4, SLC39A8, SLC5A5, BUB1,
CLASP1, DUX1, LARGE1, RND2, DRD4, MARCHF6, PROZ, AKR7A3, LTC4S, GCGR, RND3, OSBPL10, NDUFS1, FKBP4, GPSM2, MYO15B, MAP1A, ZMYM6, SCNN1A, CYTH1, ZBTB1, NDUFA10, TAFAZZIN, DIPK1A, BCL9,
MYO1B, NAA80, RAB33A, SLC22A17, PLA2G4A, CTSE, RGCC, RPS29, TESMIN, CHD8, NCSTN, SPIN2A, RPL34, CTSF, NDUFB6, RPL21, JCHAIN, EPB41L4B, HTRA2, KIAA0319, ING4, HROB, GMCL1, ASPM, SLC35A3,
TP53TG1, ZNF654, NOD1, SLIT1, MUL1, TUT4, PIN4, EXT1, FHOD1, SLC22A6, RBM5, TMEM131, ROS1, RRAD, CNOT1, GPR52, ATP2A2, DNAAF5, SETBP1, PCDHA9, KDM4D, TNK1, MAS1, THUMPD2, NIT1,
GNL3LP1, SLC5A2, RPL26, CDT1, SLC19A3, ERICH1, TRIM17, CCR5, LYPLA2P1, ADGRD2, SLC35E2B, SEMA6C, ETV7, USP5, RFC2, RPS6, MFAP3, RENBP, LRP8, HACD3, ZNF574, PCYT1B, TP53BP2, CLDN6, CASP8AP2,
SASH1, RPL7, CPNE6, CLDN14, IQSEC3, MTARC2, ZNF557, NECAP2, CDC27, ELAC2, ASF1A, ADAMTS9, ZKSCAN3, PRR3, HLA-DOA, POGK, ARPIN, FOXJ1, ATP5F1D, OR1D2, ZSWIM8, ATP6V0A2, UBE2G1, FBP1, MMP14,
ALG8, KDM8, TSPOAP1, B4GALT7, OTUB1, RBM10, TES, RPS24, SDC1, YBX3, S100A5, SKP2, TRH, SSTR3, ESPL1, PRRC2C, ITSN2, POT1, H3-4, AIPL1, KRTAP5-9, PMM2, TAOK2, SEC24B, EBI3,
SIGLEC8, PIERCE1, RHO, RHPN1-AS1, RPL32, PLAAT2, TLR3, RPL9, MOGAT2, PCGF1, EFNB1, PDGFB, PIGZ, OR1E1, LSM2, CCNT2, HDAC4, E2F3, DNAJC8, ADSS2, DNPH1, GNB1, SERPINI2, SUZ12, CALD1,
ADIPOR2, H1-10, GABARAPL3, GDF10, GJC2, TNFRSF25, RGS5, TRPV5, CACNG4, RPL5, CCNO, PHF20L1, CYP2A7, MTOR, AOC4P, RFPL3, PPP2R5B, NIPBL, RFX7, MRC2, CCT5, NXPH4, BEGAIN, MRTFB, ACR,
ZNF3, PTPN11, SMR3B, PTCH1, KRT37, CD40, SLC29A2, EMILIN1, CCDC86, OR7E14P, PFN1, ADH7, CERS2, GABBR2, SNCG, UPK2, EWSR1, LOC399491, CHD4, EEF1G, RECQL4, DPT, VGF, NCAPD3, GPI
